# Genes Up-Regulated In Cerebellum Of WT Mice Compared To Atxn1[82Q] KI Mice GSE114815

Organism: Mus musculus
Source: Enrichr library HDSigDB Mouse 2021
Set type: gene signatures collected for Huntington's disease research
Resource: https://www.hdinhd.org/

Genes (1762):
Gabra4, Raly, Lrp11, Rnf146, Chn1, Inpp1, Ran, Pkp2, Elmo1, Ankrd13d, Spns2, Pla2g4e, Arid1b, Gnaz, Adra2b, Wwtr1, Myh10, Gal3st3, Nat8l, Cacng7, Robo2, Mon1b, Rabep2, Coa3, Frrs1l,
Osbp2, Ap2b1, Sema6b, Camta2, Mfsd12, Ndufs8, Kctd10, Atf6b, Hpcal1, Mtss2, Rab34, Actr1b, Vasp, Timm10, Chmp1a, Steap2, Ube2m, Stmn3, Pcdhgc3, Fbxl15, Becn1, Rasgrp2, Fam181b, Lrch1, Tsc22d1,
Cldnd1, Asic1, Oaz1, Polr3k, Ostn, Zdhhc23, Midn, Akain1, Rnf166, Stac, Tdrkh, Foxs1, Atp2a3, Antkmt, Dgkh, Maneal, Pcdh9, Timm13, Anxa11, Dlg2, Ajap1, Kifc2, Rps6kc1, Map7d2, B4galt5,
Fbxl22, Dlg4, Pip5k1b, Cdk20, F2r, Smyd2, Tnpo2, Sema6a, Ttll5, Kcnv2, Nell2, Negr1, Klhl22, Dok6, Fxr2, Sem1, Tmem109, Map6d1, Sv2c, Shc4, Sh3bp1, Dcaf5, Pgap3, Gtf2f2, Ppp4r4,
Tmem237, Prex1, Slc32a1, Cdk5, Thop1, Gfod1, Ifitm10, Srl, Rflnb, Ninj1, Sgsh, Spry1, Ano3, Dnajc5, Creb3l1, Tlk1, Ly96, Coro1a, Selenom, Slc12a3, Cdc20, Lrrc20, Dusp15, Cdr2, Stub1,
Cabp2, Fdps, Slc27a4, Olfm2, Lrfn4, Auts2, Pitpnm1, Vcf1, Tubb2a, Armcx2, Tshz2, Cthrc1, Epn1, Mlec, Pcdha11, Parp1, Kat14, Furin, Cryl1, Sel1l, Trabd2b, Napa, Tmem259, Gas1, Bmp8a,
Sys1, Trpc3, Alg3, Nptx2, Tmed4, Macroh2a1, Scn2b, Nsg1, Tigd5, Insig2, Map2k2, Acot13, Get3, Ubl3, Ppp1r16b, Ndufa8, Zmynd10, Hrct1, Bcl2l1, Opn3, Cox6b2, Tada3, Prmt8, Il17re, Aagab,
Zyx, Maged1, Dhdds, Ubac1, Mlf2, Dgkb, Slc38a8, Slc16a11, Ctbp1, Arfgef1, Pgr, Psd2, Slc22a15, Usf2, Slc39a1, Ppp3r1, B3galnt2, Sccpdh, Gprc5b, B3glct, Pdp2, Cuta, Tmem102, Psmg2, Abhd8,
Reep2, Plxdc2, Rabl6, Ergic1, Gabra1, Bnc2, Plekhj1, Mbd4, Polr2c, Umad1, Fbxl19, Rtn1, Kcnab2, Slc12a6, Pcdhac2, Samm50, Nab2, Lrfn2, Cox7a2, Ptprr, Il20rb, Vamp1, Rph3a, Ajm1, Ip6k2,
Zbtb12, Homer3, Rnf19b, Fam222b, Lrrc39, Grm7, Faap100, Dlg3, Ppp5c, Elmo2, Trappc9, Dpm2, Lingo4, Coq8a, mt-Nd4, Serf2, Satb2, P4ha2, Chrdl1, Chst8, Fbh1, Dnal4, Aatf, Atg9a, Htr1b,
Pick1, Klc2, Abcd2, Elovl6, Pdcd5, Phc2, Dctpp1, Ago1, Camk1d, Mrpl12, Dynlrb1, Agap2, Mapk8ip2, B4galt2, Tfrc, Ndufs3, Lman2, Wls, Fam117a, Cox8a, Strap, Efnb2, Grb7, Slc16a14, Mapre3,
Slc66a2, Trim37, Ccdc92, Clstn2, Plekhm2, Sec61a1, Ank2, Fbln7, Egln2, Zcchc12, Ubl4a, Fam13b, Cnst, Rai14, Micos10, Rasd2, Dtx1, Fam184b, Rap1gap, Ndufaf3, Slc31a2, Numb, Fkrp, Map6, Slc9a3,
Tinf2, Sptbn4, Nr0b2, Cpne8, Tm2d1, Samd8, Pex26, Dcaf11, Depdc5, Clcn2, Mrpl14, Rassf3, Gpx1, Mprip, Casq2, Dolpp1, Smarca4, Samd1, Ncald, Vegfa, Sfrp1, Cyth3, Alkbh6, Calm2, Kcnj16,
Psmb7, Ptdss2, Nog, Ppp1ca, Prkcz, Elavl3, Tlcd3b, Ptpn9, Plcb4, Ift20, Nacc1, Lrrc45, Tmcc2, Pkib, Ptchd4, Pomgnt1, Mpdz, Acvr1b, Kctd17, Rgs7bp, Polr2j, Scrt1, Carmil2, Diras2, Naa38,
Ap1ar, Pianp, Zfpm1, Tlnrd1, Astn2, Kif17, Pias4, Eno2, Dync1i1, Gskip, Tgfb2, Pgp, Kcnip1, Csnk1g2, Vps45, Dnajc4, Cdk14, Thap12, Praf2, Itm2b, Il22, Ubc, Alkbh5, Akt2, Camk2n2,
Hes3, Tmem59l, Actr3, Plekho2, En1, Fam81a, Plppr5, Cacng2, Gpr37l1, Acvr1c, Psme3ip1, Limk2, Mtus2, Gabrb2, Rhbdf1, Psd, Esrra, Armh4, Nlgn2, Calm1, Dyrk3, Impdh1, Cds1, Grik4, Adamtsl2,
Dpy19l3, Nptxr, Fam43a, Tmem132a, Nt5m, Iglon5, Ripor2, Trio, Btbd17, Atn1, Traf4, Tmem70, Plxdc1, Blcap, Slc25a25, mt-Cytb, Scn1b, Usp28, Hmg20b, Lmtk2, Tmem191, Drc4, Thsd7a, Ndst1, St6galnac4,
Ypel5, Uqcc2, Cib2, Lgi4, Coxfa4, Ncs1, Ube2s, Rnf41, Ndufa7, Stap2, Erf, Etv6, Gpr26, Dnaja4, Efna3, Trim44, Ccno, Eef1akmt1, Ldlr, Cep104, Cyp46a1, Dcun1d2, Fam222a, Dync1li1, Etv4,
Zfr2, Tspan13, Stambpl1, Kcnip4, Susd4, F11r, Acbd4, Ccdc85c, Foxp4, Sez6l, Alad, Bfar, Pacsin1, Actr3b, Uqcr11, Nacc2, Prkcg, Bspry, Cdh4, Pdlim7, Tor4a, Ppp1r1b, Fgf9, Cntn3, Matk,
Acot7, Dhrs11, Npy, Grid2ip, Dgkg, Gria4, Abhd3, Gchfr, Cep72, Fgf11, Wdr13, Cdc42ep4, Ryr1, Ckb, Sh2d4b, Ebf2, Gdpd1, Myo1b, Kcnq4, Atp6v1g2, S1pr2, Dipk1b, Ndufs2, Rasl11b, Ptprz1,
Usp3, Mid1, Hk2, Zbtb17, Cmya5, Cnnm1, Dgkz, Bod1, Cep19, Hagh, Msx2, Myo18b, Rab43, H2aj, Gba2, Agpat1, Mthfr, Ankrd6, Ldlrap1, Spout1, Mfap3l, Ndufa13, Traf7, Bcar1, Pcdha3,
Srgap1, Pdcl, Pcyt2, Tbc1d22a, Rmdn3, Notum, Cacna2d2, Septin3, Atp1b1, Tle5, Ptch2, Kcna4, Tmem240, Trim8, Cyfip2, Tmem64, Fmnl1, Elfn2, Pip5k1c, Casp12, Kcnk12, Fam78b, Ano8, Sncb, Sowahb,
Narf, Grhl1, Fbxw5, Col5a1, Mlip, Oaz2, Fkbp1a, Coq8b, Cspg5, Rdh11, Cap2, Gp1bb, Fbxl16, Med31, Gng13, Slc45a1, Klhl29, Bok, Caskin1, Bri3bp, Fchsd1, Dct, Gdi1, Slc35c1, Pcmt1,
Yaf2, Orai1, Tnrc18, Map3k10, Sec22b, Npr1, Col6a3, Clec2l, mt-Nd5, Lasp1, Tollip, Selenoh, Fam20c, Lrtm2, Ogfod2, Pepd, Cdr2l, Siral2, Agap3, Pcbp4, Pdrg1, Nedd8, Ptch1, Grid2, Dipk1a,
Fam107b, Adam11, Samd14, Metrn, Far2, Kif3c, Kcnma1, Josd1, Septin4, Zbtb7b, Man2a2, Ppm1j, Clec16a, Akirin1, Abhd16a, Csrnp2, B9d2, Prdx5, Gnaq, Fbxl7, Mdfi, Cdkn2d, Agfg2, Khdrbs2, Fstl4,
Rnh1, Bcl7a, Egr4, Hspb3, Dexi, Lhx5, Gab2, Mttp, Ly6k, Nsg2, Tspan17, Ttll12, Inpp5e, Ndufa1, Kalrn, Mypop, Ier3, Cfl1, Mipol1, Mgst3, Rora, Tmem123, Eda, Fastk, Sez6l2,
Cd70, Rhbdl1, Prrt1, Dpp10, Rab40c, Dhx30, Ppard, Arhgef3, Nme2, Obsl1, Smpx, Fam131a, Vsig10, Cttnbp2, Slc13a5, Tomm7, Ephb4, Tmem160, Th, Septin5, Svil, Rmnd5b, Chn2, Ksr2, Lynx1,
Id2, Birc2, Dgcr2, Sdc2, Trhr, Gmppa, Snap25, Npas4, Ldha, Fam168b, Mtor, Il15, Glb1, Igfbp5, Fez2, Rxrb, Tmed8, Traf2, Aar2, Timm8b, Spire2, Hmgcs1, Dennd5a, Slc41a3, Coro2b,
Shank1, Unc5d, Trim46, Xkr8, Cep76, Actl10, St3gal2, Mrps21, Gli1, Rbm19, Med8, Sms, Cox4i2, Tmem63b, Nans, Mreg, Tspyl1, Col2a1, Zswim5, Pbp2, Npdc1, Abcb9, Shank2, Bsg, Pde9a,
Clmn, Nlrp10, Itgb6, Tmtc1, Eefsec, Tspo, Pcdha10, Tuba4a, Fbxo46, Casp9, Abhd17a, Rilpl2, Wsb2, Itpka, Slc20a1, Nt5e, Ankrd54, Mark1, Syngap1, Garnl3, Acyp1, Inpp5a, Idi1-ps1, Pdhx, Nr4a1,
Tlcd1, Hopx, Sqle, Wdr24, Rhobtb2, Atp2b2, Btbd10, Tex261, Pip4k2c, Cox7a1, Lrrk2, Tmem198, Gria3, Ephb3, Atp6v0e2, Ptger2, Nup93, Coa5, Hrh3, Slc5a11, Grin1, Plppr2, Mybpc1, Prkab2, Ccdc74a,
Atp6ap1l, Ybx2, Pptc7, Bend6, St8sia5, Hras, Tm7sf2, Mpc2, Faim2, Rbbp7, N4bp3, Spryd3, Mfap2, Drg2, Stil, Klhl25, Tfg, Entpd6, Camkk2, Cox6b1, Gnal, Ndufb7, Nell1, Heatr5a, Ebf1,
Dbh, Mrpl57, Ube3b, Pde5a, Zdhhc14, Aen, Sdf2, Stoml1, Dusp6, Syndig1, Arhgef33, Nwd2, Zdhhc24, Pitpnm3, Fbxo17, Fgd3, Ccdc107, Hdc, Rbfox3, Smim13, Pelo, Stau2, Mydgf, Nmur1, Rbp7,
Cerk, Erg28, Cracdl, Gckr, Tmem200b, Sestd1, Atp6ap1, Pcdhac1, Pigs, Prelid1, Sptssb, Kmt5a, Pcdhb18, Arl8a, Plpp1, Usp6nl, Mrpl45, Ppp3ca, Kdr, Bad, Kif5c, Cbr3, Uts2, Cep126, Mcfd2,
Atp2a2, Dda1, Nkiras1, Rap1gap2, Tnfrsf10b, Atxn7l3, Grik1, Pgs1, Ywhah, Proca1, Plekhd1, Dmrtb1, Kcnj9, Tmem35a, Sgpp2, Unc13c, Pcyox1l, Rnf145, Rnf8, Hif1an, Tdp1, Bin1, Mgarp, Miga2, Auh,
Ldhd, Slc25a23, Ndufb4, Rab5if, Arpc5l, Gldc, Mrps11, Ssbp4, Maz, Tmprss3, Gsk3a, Bdnf, Sema7a, Cdh18, Ccdc148, Corin, Pxn, Parp6, Tafa3, Grk2, Slc39a7, Trim9, R3hdm4, Pcdh20, Cdc42ep1,
Lhpp, Ndufa11, Znrf1, Kcnc3, Sppl2b, Slc2a6, Cpne9, Ak6, Dlgap4, Ube2ql1, Ccdc50, Myo10, Smap2, Ehmt2, Wrap73, Ift122, Layn, Creg1, Ppp1r37, Col18a1, Arap2, Tmprss2, Adprhl1, Ebp, Rbms1,
Zfta, Stum, Psmd8, Slc25a22, Zdhhc5, Oxct1, Eepd1, Frmpd3, Lrrn3, Prmt7, Abca3, Pde2a, Atg2b, Crlf1, Tomm40, Tpm2, Spock2, Svop, Pigt, Asb4, Zeb2, Yipf3, Baiap2, Atp13a2, Aebp2,
Irf2bpl, Kif5a, Trmt1, Ifngr2, Chmp4b, Hcfc1r1, Espn, Dym, Nol4, Lnx1, Hes1, Asb11, Btd, Eng, Selenow, Arl6ip4, Rasgef1a, Slc5a1, Camk2b, Ak5, Tnc, Tsen34, Mmd, Pdzrn3, Adgrb3,
Ddx54, Tmem205, Zmat3, Aldoc, Cystm1, Aff1, Dlk1, Large1, Gnai1, Dusp10, Llgl1, Emc7, Efhd2, Entpd3, Nectin2, Slc35f1, Ppp3cb, Orai2, Ptprm, Nr2f6, Lhx1, Cox7c, Ercc2, Dipk2a, Tacc1,
Elob, Edf1, Fem1c, Mrpl53, Hacl2, Gprin1, Zmiz2, Mgat4b, Xk, Coro1b, Cox14, Pafah1b3, Grk5, Dbndd2, Peli3, Trib2, Impg2, Dnajc16, Scap, Fam107a, Uqcrq, Stmn2, Dctn3, Fbrsl1, Rangrf,
Dpp8, Gfod2, Zfp90, B4galnt1, Ipo4, Usp46, Emc6, Wdr55, Tubb2b, Isca1, Foxq1, Spcs1, Gpr137, Emc4, Dcun1d5, Nomo1, Nop10, Cnih2, Cacna1g, Ccm2, Chpf, Pcp4, Dynll2, Dhcr7, Dennd3,
Nubp2, Aqp6, Rassf7, Elovl2, Cmtm7, Atp6v1f, Timp4, Mycl, Spaca9, Mcc, Plpp6, Rnaseh2a, Gpr63, Rpl38, Hoatz, Jtb, Dctn1, Tnip1, Rnf115, Ndufv1, Chst7, Nsf, Kndc1, Cpne2, Fam174b,
Dusp4, Mfhas1, Kcnd3, Tmem132c, Shisa6, Lmtk3, Gde1, Mpv17l2, Ttc9b, Fads6, Ube2g2, Hdlbp, Exoc6b, Vwa5b2, Ctsl, Ndp, Slc17a7, Smad3, Rpn2, Syt2, Zdhhc3, Pvalb, Tusc2, Ubxn6, Hsbp1l1,
Cdc34, Asph, Tpm3, Tm6sf1, Rspo3, Otoa, Nexn, Polr2l, Amot, Pi4k2a, Cacna1a, Slc6a17, Epor, Slc12a5, Wfs1, Tdo2, Nxt1, Rbfox2, Jph3, Rd3l, Gtpbp3, Idh3b, Has3, Pcdhga5, Spag5,
Timm23, Slc7a10, Mvd, Ccdc106, Ndufa6, Tmem41a, Slc6a6, Tmem94, Mtfr1l, Sec22c, Mgrn1, Gpat2, Eif4g1, Epn3, Sumo3, Sh3glb2, Lrrn2, Fbxo27, Lingo3, Wnt16, Pcp2, Tmem198b, Msmo1, Fut2b, Shisa9,
Kcna6, Mapkapk2, Thyn1, Kank1, Mlph, Dner, Fzd4, Ror1, Kcnab1, Rreb1, Vps29, Frmpd4, Plekhg5, Opa3, Gtpbp6, Tmub2, Sumf1, Dusp5, Zdhhc7, Dohh, Lsm11, Fhod3, Mif, St6galnac6, Hint1,
Lmcd1, Mink1, Psmc3, Bicdl1, Tmem9, Rell2, Gcc1, B4galnt3, Cluh, Uspl1, Prrt4, Gsto1, Tac4, Arhgap26, Rtel1, Pgam1, Lamb1, Prkcd, Schip1, Lpcat4, Ppt2, Abcc12, Sbk1, Paqr7, Aplp2,
Tmem50b, Pgbd5, Brsk2, Synj2, Cacnb2, Lmo2, Slco4a1, Flrt3, Ppp2r2c, Ankrd34a, Ube2f, Ttl, Rabgef1, Trafd1, Traf1, Vps26b, Gps1, Gas2l3, Stk17b, Hdac11, Scamp3, Fbxl14, Pin1rt1, Ipo5, Trib1,
Rapgef4, Insig1, Rnf26, Rex1bd, Uqcrh, Tmem255a, Stxbp2, Jaml, Cct5, Atrnl1, Higd1a, Gnb1, Insyn1, Camk2a, Cyp27a1, Tusc3, Plk5, B3gat1, Abcc8, Necab3, Slc35f4, Ankmy2, Sptbn2, Senp2, Gpc4,
Lpgat1, Ap2s1, Igfbp3, Phospho1, Med25, Lyn, Ccdc28b, Ece1, Sac3d1, Ugdh, Gpaa1, Itga3, Slc8b1, Plcd3, Plekho1, Olfm3, Pcsk1, Grb2, Mboat7, Mpp3, Fam217b, Ampd2, Rorc, Sh3gl2, Gad1,
Dus3l, Ebna1bp2, Vcpkmt, Erp29, Zbtb46, Psd3, Rab4b, Rdh13, Gas7, Cyc1, Spata6l, Madd, Fitm1, Idh3g, Phtf2, Amigo1, Pard6a, Prrt3, Pmvk, Rab3d, Nme7, Trim17, Slc9a6, Rhou, Adamts3,
Marchf4, Tceal3, Vapb, Maea, Sh2b1, Glg1, Fam124a, Nsdhl, Paqr9, Atp6v1d, Arhgap6, Glce, Spag1, Rtn4, Sytl1, Cpeb1, Mrps34, Uqcr10, Itgb1bp1, Zfyve9, Jdp2, Lats2, Arfip2, Cabp7, Hipk3,
Tg, Anks1b, Fam89b, Atp6ap2, Orai3, Cdk16, Sh2b2, B4gat1, Kcnmb4, Atg4d, Serinc1, Rims4, Tub, Slc12a8, Pet100, Sycp1, Syt6, Gnao1, Kif3b, Sphk1, Dmd, Larp1, Trmt61a, Bean1, Impa1,
Mrpl49, Rgs8, Trim16, Stoml2, Lrpprc, Dap, Spg7, Il18, Atxn1l, Bap1, Cdc42se2, Actg1, Susd6, Inpp5j, Ppp1r14bl, Vac14, Lsm6, Rnasek, Tmem25, Tspoap1, Dhcr24, Dpp3, Cope, Gabbr2, Marchf9,
Rpl28, Pex5, Jmjd8, Kcnh2, Usp50, Sult2b1, Scn1a, Sgsm3, Cxcl12, Mrpl18, Cog4, Ppp2cb, Ngfr, Thy1, Lss, Snrpn, Cyb5b, Spire1, Shmt1, Trpm2, Col5a3, Slc16a9, Aifm3, Nfe2l1, Gon7,
Smad6, Col13a1, Map2k1, Fbxo41, Kank4, Bzw2, Park7, Plxna3, Spx, B3gat3, Adamts1, Bcl2l2, Lrrtm3, Gpr3, Wwp1, Lrrc73, Slc1a3, Rrad, Ankrd40, Ociad2, Gla, Racgap1, Slc25a29, Dagla, Tmsb10,
Aars2, Septin11, Cacnb4, Arhgap32, Tspan14, Foxk2, Arf5, Fam131b, Sptan1, Zbtb7a, Tecr, Plekha3, Tesk1, Hspa14, Them6, Ckap4, Hapln4, Ncaph2, Lgr6, Rhod, Bcl11a, Grtp1, Rpl18, Man1c1, Tma7,
Rasgrp1, Rbfox1, Col9a2, Nr1h2, Dennd10, Ndufs7, Lancl1, Dmac2, Hipk4, Fsd1, Atp1a3, Lmo7, Unc13d, Gpr180, Pcdhgc4, Casz1, Shank3, Calm3, Uqcrc1, Tspan5, Zdhhc18, Chst2, Vapa, Rnf182, Sorl1,
Rnf157, Ablim2, Rab11fip5, Cops9, Dach1, Cd28, Clstn3, Klc1, Vti1b, Rtn2, Pogk, Kdsr, Syt7, Mus81, Capn10, Foxk1, Necab2, Kcnc1, Plbd2, Cdk5r1, Dab1, Nyap1, Wiz, Rspry1, Svep1,
Lgr5, Ppp1r9b, Slc16a6, Rheb, Fzd10, Rab11fip4, Ptpn4, Hipk2, Arhgap5, Trnp1, Mast1, Gabarapl2, Tnfrsf21, Etv5, Phf1, Cpsf4l, Nucb1, Srebf2, Hbegf, Mrps26, Pak1, Amz1, Neurl4, Actbl2, Pom121,
Crkl, Ppp1r17, Cacng8, Ndufa9, Pfkl, Rgs3, Eps8l2, Cldn5, Vps9d1, Ube2e2, Atl2, Tom1l1, Tuba8, Pigk, Cbx6, Arhgap31, Drap1, Aaas, Fam220a, Tpra1, Ift57, Rala, Klhl4, Kcng4, Zfand2b,
Mbnl3, Shh, Hspb8, Dpf1, Hpca, Snx21, Gemin7, Kctd12, Flcn, Eif5a, Ccdc194, Wee1, Sap30, Nptn, Atg12, Tmem164, Slc12a4, Dalrd3, Mpzl3, Katnb1, Chdh, Ndufb3, Pih1d1, Lrp8, Doc2b,
Stim1, Ank1, Raver2, Desi1, Acsl4, Adam23, Zdhhc8, Cisd1, Vwa8, Skor2, Csad, Chrnb2, Crebl2, Myo5a, Slc1a6, Fgf7, Llph, Hspa12a, B3gnt5, B3gnt2, Elmod1, Fndc5, Parva, Frmd5, Cdk5r2,
Tmem11, Fzr1, Sema4g, Slc25a12, Actl6b, Dbndd1, Igfbp6, Tmem158, Kctd1, Map4k2, Plcb3, Gnpat, Selenos, Tjp2, Strn3, Atp6v0b, Mmp17, Got2, Shc3, Ipcef1, Cgrrf1, Slc25a1, Zfand3, Calb1, Ndufb8,
Stra6, Stk11, Trappc5, Fos, Scg5, St18, Mapkap1, Arf3, Whr1, Vamp2, Morn4, Lrfn5, Ankrd33b, Slc39a10, Irx3, Slc4a10, Apip, Sybu, Slc38a10, Trappc6b, Gabbr1, Pgrmc2, Nek2, Mmp20, Irs1,
S100a6, Paxbp1, Fdft1, Tbc1d9, Nlk, Wnk2, Cox5a, Mapre2, Rita1, Lrrc49, Rgl3, Icmt, Arel1, Tm2d3, Syt9, Ninl, Mief1, Alkbh7, Gdf11, Cox5b, Atp10d, Snph, Tmem38a, Rragd, Rab1b,
Hmcn1, Tspan11, Lsm4, Nrsn2, Fndc4, Ywhag, Clpb, Syngr1, Pde7b, Strip2, Myof, Inpp4a, Tmem151b, B3gnt8, Pkp3, Hspa12b, Gpr135, Phactr2, Chsy1, Prkg1, Abhd6, Ing2, Cul2, Gstm2, Yif1b,
Evi5l, Tmem184b, Mrps25, Pcbp1, Serp2, Acd, Pcsk6, Csdc2, Psmc1, Pdxp, Akap6, Cox6a1, Lpin2, Nudc, Mansc1, Mthfsd, Lgalsl2, Spcs3, Bag5, Cck, Lrat, Nrk, Ehbp1l1, Ubash3b, Krt1,
Rasal1, Agfg1, Kcnh3, Rpusd1, Scn4b, Mtss1, Higd2a, Rad23a, Rps17, Prkar2b, Ecm1, Cdk2ap1rt, Arhgap20, Wnt3, Kctd2, Kifap3, Gpm6b, Capn15, Plvap, Epn2, Tsnax, Gria1, Arap1, Nadsyn1, Tjp3,
Nptx1, Triobp, Acp6, Lrrfip1, Arl3, Arhgef19, Mroh1, Tex264, Itpr1, Grm1, Bag1, Lrrc24

Study: GSE114815
